# CPC019 HA1E 6H-BRD-K78930611-10.0

Organism: Homo sapiens
Source: Enrichr library LINCS L1000 Chem Pert
Set type: genes differentially expressed after treatment with a drug or compound
Resource: https://clue.io/

Up-regulated or higher (71):
- ACHE (acetylcholinesterase (Yt blood group))
- ACO2 (aconitase 2)
- ADGRE5 (adhesion G protein-coupled receptor E5)
- ADH5 (alcohol dehydrogenase 5 (class III), chi polypeptide)
- ANKRD10 (ankyrin repeat domain 10)
- ANKRD12 (ankyrin repeat domain 12)
- AP3S2 (adaptor related protein complex 3 subunit sigma 2)
- APEH (acylaminoacyl-peptide hydrolase)
- ARID3B (AT-rich interaction domain 3B)
- ATF4 (activating transcription factor 4)
- ATN1 (atrophin 1)
- ATP6V0C (ATPase H+ transporting V0 subunit c)
- ATP9A (ATPase phospholipid transporting 9A)
- BTF3P11 (basic transcription factor 3 pseudogene 11)
- CAB39 (calcium binding protein 39)
- CAPN1 (calpain 1)
- CASKIN2 (CASK interacting protein 2)
- CBLL1 (Cbl proto-oncogene like 1)
- CDC14A (cell division cycle 14A)
- CDC45 (cell division cycle 45)
- CNDP2 (carnosine dipeptidase 2)
- CNOT6 (CCR4-NOT transcription complex subunit 6)
- CRB1 (crumbs cell polarity complex component 1)
- CREBBP (CREB binding lysine acetyltransferase)
- CRIPT (CXXC repeat containing interactor of PDZ3 domain)
- DDR1 (discoidin domain receptor tyrosine kinase 1)
- DEXI (Dexi homolog)
- DGAT1 (diacylglycerol O-acyltransferase 1)
- DNAJC6 (DnaJ heat shock protein family (Hsp40) member C6)
- DPT (dermatopontin)
- DSN1 (DSN1 component of MIS12 kinetochore complex)
- EAF2 (ELL associated factor 2)
- EDA (ectodysplasin A)
- ELP4 (elongator acetyltransferase complex subunit 4)
- EP300 (EP300 lysine acetyltransferase)
- EPS8 (EGFR pathway substrate 8, signaling adaptor)
- ERG28 (ergosterol biosynthesis 28 homolog)
- ESR1 (estrogen receptor 1)
- FAM53B (family with sequence similarity 53 member B)
- FRS2 (fibroblast growth factor receptor substrate 2)
- GADD45A (growth arrest and DNA damage inducible alpha)
- GINS3 (GINS complex subunit 3)
- GJB5 (gap junction protein beta 5)
- GNAT1 (G protein subunit alpha transducin 1)
- GOLGB1 (golgin B1)
- IFT81 (intraflagellar transport 81)
- IMPG1 (interphotoreceptor matrix proteoglycan 1)
- KCND3 (potassium voltage-gated channel subfamily D member 3)
- KRT31 (keratin 31)
- LDLRAP1 (low density lipoprotein receptor adaptor protein 1)
- LOC100170939
- METTL4 (methyltransferase 4, N6-adenosine)
- NPBWR2 (neuropeptides B and W receptor 2)
- NR1I2 (nuclear receptor subfamily 1 group I member 2)
- NRP1 (neuropilin 1)
- PIGF (phosphatidylinositol glycan anchor biosynthesis class F)
- PMP22 (peripheral myelin protein 22)
- PPP1CA (protein phosphatase 1 catalytic subunit alpha)
- PSMA7 (proteasome 20S subunit alpha 7)
- PSMB10 (proteasome 20S subunit beta 10)
- PTBP2 (polypyrimidine tract binding protein 2)
- PTGDR (prostaglandin D2 receptor)
- PTK2B (protein tyrosine kinase 2 beta)
- RANBP9 (RAN binding protein 9)
- RETREG2 (reticulophagy regulator family member 2)
- RPAP1 (RNA polymerase II associated protein 1)
- TAOK2 (TAO kinase 2)
- TGM1 (transglutaminase 1)
- TMEM267 (transmembrane protein 267)
- UBR5 (ubiquitin protein ligase E3 component n-recognin 5)
- XK (X-linked Kx blood group antigen, Kell and VPS13A binding protein)

Down-regulated or lower (45):
- KCNJ1 (potassium inwardly rectifying channel subfamily J member 1)
- MFNG (MFNG O-fucosylpeptide 3-beta-N-acetylglucosaminyltransferase)
- ZNHIT2 (zinc finger HIT-type containing 2)
- PHKG2 (phosphorylase kinase catalytic subunit gamma 2)
- LPAL2 (lipoprotein(a) like 2 (pseudogene))
- FSTL3 (follistatin like 3)
- ZYX (zyxin)
- CFLAR (CASP8 and FADD like apoptosis regulator)
- ZZEF1 (zinc finger ZZ-type and EF-hand domain containing 1)
- ACTL8 (actin like 8)
- ABCD3 (ATP binding cassette subfamily D member 3)
- NOSIP (nitric oxide synthase interacting protein)
- ZP2 (zona pellucida glycoprotein 2)
- CERS4 (ceramide synthase 4)
- ZNF783 (zinc finger protein 783)
- TSKU (tsukushi, small leucine rich proteoglycan)
- MAMLD1 (mastermind like domain containing 1)
- GBE1 (1,4-alpha-glucan branching enzyme 1)
- CCL18 (C-C motif chemokine ligand 18)
- ACSL5 (acyl-CoA synthetase long chain family member 5)
- BCL6 (BCL6 transcription repressor)
- ZNHIT6 (zinc finger HIT-type containing 6)
- ZNHIT3 (zinc finger HIT-type containing 3)
- RFX1 (regulatory factor X1)
- ELAVL4 (ELAV like RNA binding protein 4)
- SRC (SRC proto-oncogene, non-receptor tyrosine kinase)
- NRXN3 (neurexin 3)
- ARNT2 (aryl hydrocarbon receptor nuclear translocator 2)
- ZSCAN12 (zinc finger and SCAN domain containing 12)
- ZNF84 (zinc finger protein 84)
- C14orf93 (chromosome 14 open reading frame 93)
- SLC29A1 (solute carrier family 29 member 1 (Augustine blood group))
- AMIGO2 (adhesion molecule with Ig like domain 2)
- CXCR5 (C-X-C motif chemokine receptor 5)
- CCR9 (C-C motif chemokine receptor 9)
- ZNF839 (zinc finger protein 839)
- CDT1 (chromatin licensing and DNA replication factor 1)
- BAIAP3 (BAI1 associated protein 3)
- ADAM17 (ADAM metallopeptidase domain 17)
- ZSCAN16 (zinc finger and SCAN domain containing 16)
- ZNF79 (zinc finger protein 79)
- ZNF787 (zinc finger protein 787)
- SMYD3 (SET and MYND domain containing 3)
- PPP1R14B (protein phosphatase 1 regulatory inhibitor subunit 14B)
- NFIB (nuclear factor I B)
